Organism: Rattus norvegicus
Source: Enrichr library DrugMatrix
Set type: genes differentially expressed in rat or human cells and tissues after a compound
Resource: https://ntp.niehs.nih.gov/drugmatrix/

Up-regulated or higher (346):
Aadac, Aadat, Abcb11, Abcc2, Abcc6, Acaa2, Acadm, Acd, Acsl1, Adamts1, Adh4, Adi1, Adora3, Auh, Agxt2, Ahcy, Ak3, Akr1a1, Akr1c14, Akr1d1, Aldh3a2, Ankrd46, Aox1, Apoa2, Apoa5,
Apoe, Arf5, As3mt, Tat, Atp5f1c, Atp5mf, Atp5pb, Atp6ap2, Baat, Banf1, Birc2, Bola3, Bri3, Bsg, C1qa, C1qc, C3, C4bpa, C4bpb, C9, Ca3, Calm3, Camk1, Canx, Cbs,
Ccl6, Cd14, Cd1d1, Cd53, Cd63, Cdv3l1, Cebpa, Cela1, Cept1, CES5, Cfap20, Cfi, Churc1, Cldn3, Clta, Clu, Cmpk1, Cnn3, Copa, Copb2, Coq3, Cox7b, Cp, Cpn1, Cpq,
Cpt1a, Cpt2, Crem, Crym, Cth, Ctla2a, Ctsh, Ctss, Cxcl12, Cyb5a, Cycs, Cyp1a2, Cyp2c11, Cyp2c22, Cyp2c6, Cyp2e1, Cyp3a18, Cyp3a23-3a1, Cyp7a1, Dapk1, Dars1, Dcxr, Ddc, Ddx1, Ddx27,
Decr1, Diaph1, Dmgdh, Dnajb9, Uox, Dpyd, Dram2, Dstn, Dus1l, Ebpl, Eci3, Eef1e1, Eef2, Eif5, Enc1, Enpp3, Erlin1, Esd, Etf1, Fabp1, Fabp7, Fbl, Fbp1, Fgf9, Fmo1,
Fmo3, Fmo5, Fn3k, Ftcd, Fth1, G3bp2, Galnt11, Gcgr, Gdi2, Gfm1, Glod5, Glul, Glyatl2, Gne, Gnpnat1, Gpat4, Gpr21, Grpel1, Gstt3, Gtf2b, Gusb, Gys2, Hacl1, Hadhb, Hao2,
Hck, Herpud1, Hhex, Hmga2, Hmgn1, Hnrnpa1, Hnrnpk, Hnrnpm, Hp, Hprt1, Hrg, Hsd17b10, Hsd17b12, Hsd17b2, HSD3B, Hsd3b7, Hspa5, Hspa8, Hspe1, Ifrd1, Igfbp2, Il1rap, Il6r, Immt, Inhbe,
Inmt, Irf2bpl, Isyna1, Ivns1abp, Jtb, Kdelr1, Klf15, Pnp, Lamp2, Lcat, Ldhal1, Lgals8, LOC120101643, LOC120102456, LOC679725, Lrig3, Lurap1l, Maf1, Med1, Mlycd, Mmp2, Mrfap1, Mrps7, Mtss1, Mtus1,
Myh9, Naxd, Ndufa5, Ndufs6, Ninj1, Nipsnap3a, Nlgn2, Nlrp6, Nnt, Nop53, Npc2, Npm1, Nptxr, Nqo1, Nr3c1, Nrbp2, Nudt4, P4hb, Pah, Papss2, Pawr, Pbld1, Pcca, Pck1, Pdcd2,
Pecr, Perp, Pfkfb1, Pgk1, Pgrmc1, Phb2, Pkdcc, Plg, Plrg1, Pnrc2, Pon2, Popdc2, Ppp1r3c, Ppp2r5e, Prelid1, Prkag1, Psma1, Psma2, Psma4, Psma6, Psme2, Ptcd3, Ptger3, Puf60, Rab29,
Rarres2, Rbm8a, Rbp1, Rdh7, Retreg1, RGD1561181, RGD1564906, RGD1565889, Rida, Rnase4, Rnf130, Rpl10, Rpl10a, Rpl12, Rps15, Rps19, Rps20, Rps3a, Rps6, Rpsa, RT1-Da, Sar1b, Sdcbp, Sdf4, Sdhd,
Sds, Sec11a, Sec11c, Selenbp1, Selenoi, Selenop, Sephs1, Sephs2, Serpina3m, Serpind1, Sert1, Slc22a1, Slc27a2, Slc2a2, Slc37a4, Slc38a2, Slc38a4, Smim14, Smpdl3a, Snrpel1, Snw1, Sod2, Spcs3, Sqor, Srsf11,
Ssna1, Stac3, Stbd1, Stmn1, Sulf2, Sult1a1, Tacr1, Tbce, Tcp1, Tm4sf4, Tm9sf1, Tmed2, Tmed9, Tmem14c, Tmem150a, Tmem176a, Tmt1a, Tpcn1, Trir, Tspan12, Ttn, Txn1, Txnip, Ube2b, Ugdh,
Ugp2, UGT1A6, Ugt2b15, Upb1, Uqcrc2, Uqcrh, Urod, Uso1, Vdac2, Vdac3, Vegfa, Vkorc1, Vmp1, Vps51, Vtn, Wbp2, Zc3h15-ps3, Zfp189, Zfp260, Zfp354a, Zfyve21

Down-regulated or lower (254):
Abhd14b, Acadl, Acadvl, Acly, Acox2, Acp2, Acp3, Acsl4, Acta2, Adipor2, Adra2b, Adtrp, Agt, Alad, Aldh6a1, Amfr, Apcs, Apoa1, Apoc1, Arap1, Arg1, Arhgef19, Asgr1, Asic3, Aspg,
Atp5f1a, Atp5f1d, Atp5mc1, Atp5mc2, Atp5mc3, Atp5po, Atp6v0b, Avpr1a, Bach1, Bckdhb, C13h1orf115, Carhsp1, Cavin3, Ccdc12, Cd302, Cdc42, Ces1c, Chd3, Ciapin1, Cideb, Cisd1, Cisd3, Clpx, Cnot10, Col18a1,
Comt, Cops9, Copz1, Cox7a2l, Csad, Cstb, Cuta, Cxcl1, Cxxc5, Cyp2a2, Cyp51, Dgat2, Dhrs1, Dpm2, Dusp2, Dynll1, Echdc2, Eef1b2, Egfr, Eif2s2, Emc10, Enpep, Ephx1, Ephx2, Erp29,
F10, Fads2, Fah, Fahd2a, Fam162a, Fasn, Fbxl5, Fbxo9, Fcgrt, Fcna, Fetub, Fgb, Fmc1, Fuca1, G0s2, G6pc1, Gbe1, Gc, Gchfr, Gckr, Gjb1, Gmppa, Gnb1, Grhpr, Gsta2,
Gstm1, Gstp1, Haao, Hadh, Hpn, Hsd17b6, Hspb3, Isca2, Itih4, Kcna2, Kdelr2, Khk, Klc4, Kynu, Lamtor1, Lamtor4, Ldha, Lhpp, Lipc, Lrp1, Lypla1, Lypla2, Mal2, Manf, Maob,
Map2k5, Masp2, Mat1a, Mbl1, Mdfic, Mdh2, Mgmt, Mif, Mocs1, Mpc1, Mrps12, Mrps16, Mtarc1, Mtarc2, Mvd, Mvk, Naxe, Ndufa3, Ndufaf8, Ndufb11, Ndufb8, Ndufs2, Nedd8, Nipsnap1, Nme2,
Nme3, Nsdhl, Nupr1, Opa1, Optn, Os9, Osgin1, Palmd, Pemt, Pgam1, Pgap6, Pigr, Pklr, Plbd2, Pmvk, Pnrc1, Pc, Pon1, Ppa1, Ppp1ca, Prkd3, Prph, Psmb3, Psmc1, Psmg1,
Ptgr1, Pts, Pttg1ip, Pxmp4, Rai14, Ran, RGD1309362, RGD1565157, Rnaset2, Rnf10, Rnls, Rpl23, Rpl32, Rpl35a, Rpl39, Rpl6, Rps10, Rps17, Rps8, Sc5d, Scp2, Sdc2, Sdf2l1, Sdhb, Selenof,
Serpina3c, Serpina3n, Serping1, Slc10a1, Slc19a2, Slc22a18, Slc22a7, Slc38a3, Slc39a4, Sod1, Sparc, Spp2, Srd5a1, St3gal6, SULT1C1, Sult1e1, Sult2a1, Sumo3, Swi5, Taldo1, Tarbp2, Tbca, Tfam, Tgm2, Timm10,
Tmbim6, Tmed7, Tmem205, Tmem256, Tmem50a, Tmem97, Tnfrsf1a, Tpsb2, Tpt1, Trappc6a, Tsc22d1, Tsku, Tspan31, Tst, Tuba1b, Tubb4b, Txndc15, Ube2l6, Ubl3, Uckl1, Unc50, Uqcc2, Urah, Use1, Usp5,
Ywhag, Zfp36l1, Zfp36l2, Zfp414

Set: Stanozolol-39 mg/kg in Water-Rat-Liver-0.25d
